# LY294002

Organism: Rattus norvegicus
Source: PTMsigDB
Category: sites that change under a treatment, curated by PhosphoSitePlus

Proteins with sites that go down (3):
- Akt1 (AKT serine/threonine kinase 1): S473 down; PMID 11978789, 12171932, 12838582, 12376533, 16316997, 18951975 and 1 more
- Gsk3b (glycogen synthase kinase 3 beta): S9 down; PMID 12376533, 12393899, 11978789
- Rps6kb1 (ribosomal protein S6 kinase B1): S447 down; T444 down; T412 down; PMID 15774499, 24662264, 11516946
